# Ataluren_NCI-H661

Organism: Homo sapiens
Source: Harmonizome dataset Tahoe Therapeutics Tahoe 100M Perturbation Atlas
Set type: drug perturbation
Association: gene-drug perturbation associations by differential expression of gene following drug perturbation
Measurement: gene expression by RNA-seq

Ataluren perturbation in NCI-H661 cell line (Tahoe Therapeutics)

Increased expression (100):
DST MYH9 KMT2C CTNNA2 PDIA6 SRP54 ZEB2 ZNF292 WDR43 SPAG9 TSC22D2 FNDC3B IMMP2L FBXO11 HNRNPA1 PTPN12 RAB6A CCNL1 EEF2 HDAC9 MYO10 PPP4R1 HNRNPDL AKAP9 PRELID2
KTN1 NCKAP1 CFL2 ANXA1 FEM1C TARS1 ZNF608 BNIP3 CALR RPL3 SF3B1 SPTBN1 SREK1 PRRC2B MAP4K4 MIER1 EIF4G1 LAMC1 SLK UBA6 WASL SEC63 TENM2 RREB1 MLEC
MMAB QKI CERT1 COG6 STAT3 BIRC6 PPP1R12A HNRNPC ANXA5 SERPINE1 LPIN2 IWS1 SP3 LYST ADAM9 TMED2 VMP1 RIMKLB PABPC1 CAPRIN1 CRISPLD1 FNIP1 PRR16 MON2 TBC1D12
HUWE1 ICE1 COL5A2 AGO3 SREBF2 PRPF40A DIP2B MB21D2 N4BP2L2 NUP58 FOCAD UBE2V2 MDM2 PNN PSMD11 KIAA1958 RAPH1 PIAS2 TRA2A ERC1 FAM168A GPC4 ZBTB35 INSIG2 SUPT5H

Decreased expression (100):
- GAPDH (glyceraldehyde-3-phosphate dehydrogenase)
- VIM (vimentin)
- RPS16 (ribosomal protein S16)
- HSPA5 (heat shock protein family A (Hsp70) member 5)
- PTMA (prothymosin alpha)
- ACTG1 (actin gamma 1)
- TMSB10 (thymosin beta 10)
- CDH6 (cadherin 6)
- POTEF (POTE ankyrin domain family member F)
- RPS8 (ribosomal protein S8)
- HSP90AA1 (heat shock protein 90 alpha family class A member 1)
- RPS6 (ribosomal protein S6)
- GNAS (GNAS complex locus)
- RPLP1 (ribosomal protein lateral stalk subunit P1)
- EMP1 (epithelial membrane protein 1)
- TOP2A (DNA topoisomerase II alpha)
- NUCKS1 (nuclear casein kinase and cyclin dependent kinase substrate 1)
- ARL6IP1 (ARL6 interacting reticulophagy regulator 1)
- CDH10 (cadherin 10)
- PCDH9 (protocadherin 9)
- AHNAK (AHNAK nucleoprotein)
- UBC (ubiquitin C)
- RPS21 (ribosomal protein S21)
- MYL12B (myosin light chain 12B)
- RSL1D1 (ribosomal L1 domain containing 1)
- YWHAB (tyrosine 3-monooxygenase/tryptophan 5-monooxygenase activation protein beta)
- RBMS3 (RNA binding motif single stranded interacting protein 3)
- PBX3 (PBX homeobox 3)
- RPL19 (ribosomal protein L19)
- GPC3 (glypican 3)
- G2E3 (G2/M-phase specific E3 ubiquitin protein ligase)
- FOXP2 (forkhead box P2)
- TOX (thymocyte selection associated high mobility group box)
- RPL12 (ribosomal protein L12)
- TMSB4X (thymosin beta 4 X-linked)
- MRPS30 (mitochondrial ribosomal protein S30)
- ADGRL2 (adhesion G protein-coupled receptor L2)
- RPS24 (ribosomal protein S24)
- S100A10 (S100 calcium binding protein A10)
- TUBA1B (tubulin alpha 1b)
- ERBB4 (erb-b2 receptor tyrosine kinase 4)
- RPS3 (ribosomal protein S3)
- NR2F1 (nuclear receptor subfamily 2 group F member 1)
- TPT1 (tumor protein, translationally-controlled 1)
- PCLO (piccolo presynaptic cytomatrix protein)
- SMCHD1 (structural maintenance of chromosomes flexible hinge domain containing 1)
- PTGES3 (prostaglandin E synthase 3)
- RLF (RLF zinc finger)
- HMGB1 (high mobility group box 1)
- RPL34 (ribosomal protein L34)
- CDK12 (cyclin dependent kinase 12)
- TJP1 (tight junction protein 1)
- RPL9 (ribosomal protein L9)
- RPS27A (ribosomal protein S27a)
- LOC102724023 (glutamine amidotransferase class 1 domain containing 3B)
- TENM3 (teneurin transmembrane protein 3)
- NUSAP1 (nucleolar and spindle associated protein 1)
- PHIP (PHIP subunit of CUL4-Ring ligase complex)
- RPLP0 (ribosomal protein lateral stalk subunit P0)
- POU3F2 (POU class 3 homeobox 2)
- CALM2 (calmodulin 2)
- CSE1L (chromosome segregation 1 like)
- HSPB1 (heat shock protein family B (small) member 1)
- NALF1 (NALCN channel auxiliary factor 1)
- MAP1LC3B (microtubule associated protein 1 light chain 3 beta)
- ACTR2 (actin related protein 2)
- RBM25 (RNA binding motif protein 25)
- NPAS3 (neuronal PAS domain protein 3)
- TRPS1 (transcriptional repressor GATA binding 1)
- TPX2 (TPX2 microtubule nucleation factor)
- RAB3GAP1 (RAB3 GTPase activating protein catalytic subunit 1)
- CDH19 (cadherin 19)
- KNL1 (kinetochore scaffold 1)
- MYL6 (myosin light chain 6)
- COL3A1 (collagen type III alpha 1 chain)
- RPS5 (ribosomal protein S5)
- CENPE (centromere protein E)
- RBM39 (RNA binding motif protein 39)
- CNRIP1 (cannabinoid receptor interacting protein 1)
- RPS15 (ribosomal protein S15)
- TPR (translocated promoter region, nuclear basket protein)
- RPL38 (ribosomal protein L38)
- PSMA7 (proteasome 20S subunit alpha 7)
- URI1 (URI1 prefoldin like chaperone)
- CADM2 (cell adhesion molecule 2)
- KIF4A (kinesin family member 4A)
- WSB1 (WD repeat and SOCS box containing 1)
- NIPBL (NIPBL cohesin loading factor)
- KHDRBS1 (KH RNA binding domain containing, signal transduction associated 1)
- FAM171B (family with sequence similarity 171 member B)
- ANKRD12 (ankyrin repeat domain 12)
- RAD51B (RAD51 paralog B)
- RPL28 (ribosomal protein L28)
- RPL31 (ribosomal protein L31)
- RPL32 (ribosomal protein L32)
- RTN4 (reticulon 4)
- SRP72 (signal recognition particle 72)
- TUBB (tubulin beta class I)
- FBL (fibrillarin rRNA 2'-O-methyltransferase)
- ACSL3 (acyl-CoA synthetase long chain family member 3)
